Organism: Homo sapiens
Source: CM4AI KOLF21J CRISPRi Gene Perturbation Atlas, Harmonizome

Up-regulated genes (244):
ABCA8, ABHD10, ADAMTS15, ADGB, ADM, AIP, AKR7L, ANKRD2, APH1A, APOC2, ARHGDIG, ARK2C, ART4, ASIC4, BFSP2, BMERB1, BMP8A, BTNL8, C10orf120, C20orf204, CA13, CA6, CACHD1, CBX8, CCDC197,
CCDC38, CCKBR, CCR3, CD200R1L, CD248, CD300LG, CD5, CDH10, CDK3, CENPC, CFAP100, CFAP107, CH25H, CHI3L2, CHRDL2, CIMIP2B, CLEC1A, CLEC4M, CMPK2, CMTM2, CNTF, COPS6, COXFA4, CPB2, CPEB1,
CPNE6, CREB3L3, CRTC1, CRX, CTRC, CWH43, CXCL13, CXCL16, CYFIP1, CYP3A43, CYP4Z1, DAGLB, DCAF4L2, DCLK2, DCN, DIRAS3, DNAI2, DOK2, DRAXIN, DRC5, DUOXA1, EIF4EBP1, ELP4, ELSPBP1, EMC9,
ERLIN2, ESAM, FAIM2, FAM131C, FBXW5, FCMR, FGD2, FGF22, FGF6, FIMP1, FIS1, FNDC8, GAS2L2, GBX2, GH2, GJA9, GLUD2, GNRH2, GPR33, GPR85, GTF2A1L, GTF3C2, H2BK1, HADHB, HMGCLL1,
HMOX1, HNF1A, HSPB9, IDI2, IFNLR1, IL12RB1, IL5, IRGM, KCNT1, KIF19, KLHL34, KLHL41, KRT1, LCN12, LGALS9, LMO2, LOC124900467, LRRC49, LRRN4, LRTM3, MGAM, MINDY4B, MISP, MMP25, MRS2,
MS4A12, MT1M, MUC17, MYADML2, MYOCOS, NANOG, NDRG1, NEURL3, NIPA2, NKAPL, NKX3-1, NOM1, NPAP1, NPAS4, NR2C1, NR2F1, NRROS, NTN5, OASL, ODR4, OR1L8, OR52E4, OR52E5, OR56A1, P2RY13,
PADI4, PAH, PAPOLB, PAX7, PBDC1, PCDHA11, PCDHA2, PCDHA7, PCDHB1, PCDHB16, PCDHB4, PCDHGA12, PCDHGB5, PDE9A, PDF, PEX19, PFKFB1, PIGK, PIK3C3, PKP1, PLA2G4D, PLEKHG4, PLEKHG7, POFUT3, PON1,
PRKACA, PSMG1, PTP4A1, PWWP3B, PYHIN1, RER1, RGPD3, RGS8, RILPL2, RIPPLY2, RMDN1, RSPH10B, RTP3, SCAMP2, SCGN, SCN10A, SHISA3, SLC22A10, SLC2A5, SLC35E4, SLC36A2, SLC52A1, SLC6A3, SLC6A4, SLC7A10,
SMG1, SMIM31, SMIM47, SMYD1, SNCG, SORBS3, SOWAHB, SPINK9, SPMAP2, ST6GALNAC2, ST8SIA4, STAP1, SVOP, SYNCRIP, TAF3, TAS2R13, TBC1D24, TBC1D26, TDRD10, TFAP2B, TINAG, TKTL1, TMEM115, TMEM150B, TMEM176A,
TNFRSF14, TNPO2, TPTE, TSSK4, TTLL10, TTR, TXNL4A, TYR, UCN, VDAC1, VPREB3, VPS45, WNK4, XCR1, XK, XPNPEP2, ZMYM5, ZNF285, ZNF568

Silenced gene: AKNA
